KLF2 (DataSet_02_29)
Homo sapiens, KnockTF

Method: differential expression after knockdown or knockout of a transcription factor or cofactor; direction is not given

Most changed genes, in the source's order (500):
PRDM6, PAWR, CLEC7A, DPYSL5, PDE1A, TMOD4, CYP4X1, GRIA3, SPOCK1, PRDM16, LOC100240735, HAVCR2, PARVG, B3GAT1, CHN2, PAQR5, LPAR6, NLRP3, MAF, MUC17, BNC2, NRP2, ATP6V1G2, NOS1, GDPD4,
EPB41L4A, TMEM132B, ZNF385D, ABCA9, BMP7, ZBTB7C, PAX5, MYO3A, CD300LG, RYR2, PKHD1L1, ESR1, SH3RF2, CCN6, CALCRL, SLC1A2, TDO2, CHRFAM7A, EPS8, ME3, SOX11, CYP4F3, LINC03040, OR6M1, RPL31P11,
PHF21B, PTPRK, ARSI, GCNT1, EMX2OS, SHROOM3, FAM153A, RXFP1, FAM180A, A2M, PLD5, MYL7, PPP4R4, IGDCC3, B3GALT5, STK32A, KMO, CYP46A1, CDH1, CLDN2, LRTM2, CGB7, GOLGA6B, OSBPL1A, MGP,
BCL11A, ZNF462, KCND3, HSF5, LOC100130950, APOA2, RPPH1, NXNL2, ULK2, ARHGAP32, SHISAL2A, LSP1, CNTN5, PCNX2, USH2A, FRY, WWC1, PPP1R1A, KAAG1, TNFSF15, RGL4, WNT16, TMEM105, GRAMD1B, SLC9A7,
SLCO5A1, MYOM3, FMN2, OLFML2B, ISLR2, GPX2, H4C12, HMOX1, AMOTL2, PSG11, SELENOV, EFCAB5, KCNQ2, ANGPTL2, CACNA1C, KLHL30, KCNQ5, PRODH, PTPRD, ABLIM1, MMRN1, SYCP3, NTNG1, PRG3, C4BPA,
CACNG7, SPRR3, KRTAP5-1, EDN2, TMEM174, CDH3, VSTM2L, TLL2, PHEX, PTGFR, RORC, CNTN2, RARRES1, RNF112, DCLK1, UACA, KLK15, LMO3, ARHGEF10L, TMEM40, MTUS1, CPN1, FLACC1, GALNT3, ABI3BP,
WNT9B, FCRL3, WBP2NL, SRL, RBP3, TMEM184A, COL3A1, SPAG17, GALNT9, TREM1, HK3, SLC5A1, LPP, SLC22A8, GP2, FPR2, WDR87, OR1D2, CDHR4, FNDC7, KRT222, LOC388942, NRP1, FAM149A, ELSPBP1,
CD244, FCN3, CSTA, RASGRF1, NOX4, ITK, PTPRE, PRTG, DMRT2, C1QTNF1, MUC6, BNIP5, MOG, PNMA8B, PCDHA10, SPACA3, TFAP2C, ZNF382, CCDC68, LRP2, SLC16A10, TUBA3E, ANKRD2, SERPINF2, PYY,
CHRNA3, LGI1, SLC19A3, ZP1, MNDA, FCRL6, GNAT2, C1orf21, PI15, B3GNT7, ESRRG, HLA-F, UGT1A7, KLK9, DAB2IP, LOC284344, EYS, LY6G6D, ZNF682, FGF12, GJB3, CLEC12A, AFP, PSG9, LDB3,
KLRG2, CCL25, CYP26B1, MPO, FHL1, FOXC1, ZNF532, SLC4A4, HRH3, CD86, NR5A2, ATP10B, MRO, MYCN, GPR65, CYP11A1, PRSS23, GFRA1, CACNA2D1, TTC16, OR51E2, STOX2, ALOXE3, HEPHL1, RIPK4,
CCIN, CES1, TMEM229A, SBF1P1, MATN2, COL5A1, LHX1, OR4D9, CCL3L3, GRAMD2A, PRPS1L1, CALD1, PLXDC1, KLK5, HLA-G, OMP, VPREB3, ATP2C2, COL16A1, SLC6A4, RBPJL, MTUS2, NPAS3, GRIK3, LAIR1,
TTLL6, MYADML, CAPN8, EPHA1, RNF186, ZSCAN10, BACE2, LZTS1, ATP4A, ITGB8, HS3ST2, PXDN, OLFM1, FBN3, SIGLEC11, TUB, ADARB2, SULF1, RAET1K, TNNC2, CCNA1, MAGED4, PDE1C, LPAR3, TCL1B,
IRGC, SLC23A3, CX3CL1, TRPV5, ACOX2, RPL13AP3, FOXD4L5, ARHGEF4, TMEM278, ASB2, HAL, ATL1, IL13, NR2F1, LTF, SCTR, BST1, CDH6, DNAH6, MFAP2, RGS4, PLEKHG1, ATP13A4, TBX3, PAX3,
EDAR, UNC45B, NR1I2, HMGA2, BOLL, PPP1R3A, RSPH10B, SOX17, CLEC1B, SERPINB8, GSDMA, BDKRB2, SIGLEC7, SHE, KBTBD11, NHLH2, SLIT3, KIAA1671, MYCNOS, SSTR3, PCDH20, CEBPE, SACK1E, SLC9A9, SPATA6,
AUTS2, SIPA1L2, OPN1SW, ACTC1, NPR3, GNLY, THAP10, AMDHD1, WFIKKN2, ABCC3, PCOLCE2, TBC1D30, OR10G3, CMTM7, CHRDL2, WDR93, ACMSD, PLA2G2F, TMEM63C, LOC100128398, FAM20C, BTBD6, RUFY4, ABCA4, TNF,
INMT, IL7R, ACSM2A, OR1I1, OR51Q1, FAM151B, SLC45A2, EVPL, CD200R1L, PDGFRB, CELF4, KLF8, HGFAC, UST, OPRM1, SYT8, WNT3A, FBXO43, RAET1E, RSPH10B2, GPC5, SPATA31J1, PCDHA7, ANKRD36BP2, CAPNS2,
TRIM2, AMN, HPYR1, GAS2, TRIM61, FGF8, CDHR3, EPHA8, SLC6A12, SLC5A9, SOX7, RPRML, MDS2, GPIHBP1, ADA2, AMZ1, IL17C, AP1M2, EPN3, GZMB, HTR1D, CHST6, PLA2G2A, HSD11B1, HPCA,
RAX, APCDD1L, GLT8D2, VIPR1, BHLHE23, KRT42P, MED12L, ZC3H12D, ZBTB20, STAB2, INSL3, CCN5, RNF135, RPL13AP6, CYP3A43, ABCC2, MSH4, PTPN3, SEMA3C, PCDHA6, TBX5, RASD2, JHY, MARK1, FASLG,
XG, HOXD3, MYO5C, NCAN, KLRD1, GCM1, ASXL3, UCN2, DOCK5, TKTL2, BMP3, PART1, SCN3A, LHX8, TGM4, SPMIP6, WDR72, ELFN2, VAT1L, RAPH1, CIITA, ARSJ, CADM1, ZNF829, LRRK2,
LDLRAD1, MEG3, ZNF492, PKD1L3, TAC4, OR10K1, DTX3, IL20RA, GPR174, PTP4A1, IKZF2, TPSAB1, ALOX5AP, ZFP2, ANGPT2, LY6G6C, ARL14, STYXL2, H4C2, ETS1, EPB41L3, KLHDC7B, RAPSN, GLB1L3, HOPX
